Organism: Homo sapiens
Source: Enrichr library LINCS L1000 Chem Pert
Set type: genes differentially expressed after treatment with a drug or compound
Resource: https://clue.io/

Up-regulated or higher (85):
ATP11A, CD6, DSG2, OAT, F11R, ASPN, CAV2, HSPG2, ATG9A, GSTM1, URI1, CHMP1B, AASS, PLEKHH3, CA4, FAIM, KCNJ12, AP1M2, CA14, BATF, CARMIL1, SYNGR3, AKR1B1, ZSCAN12, GMCL1,
APEH, CALM1, HTR5A, CCL18, CREB3L1, CHD8, AOX1, TP53, HRC, UBQLN2, ZNF787, C2, CDC40, FMO2, CCL5, ATP2B1, ARPC2, HLTF, TANC2, RBPMS, EHMT1, AIMP2, HDAC6, CENPS, FAM149B1,
DKK3, ATP5F1D, COL1A1, SPAG7, ZXDC, DNAI2, ZNF79, CORO1A, FGF5, NUSAP1, SH3BP5, ERVMER34-1, ZNF783, ZNHIT3, SLC5A6, BCLAF1, REX1BD, HNRNPAB, KIF5C, TALDO1, JPT2, CAPZA2, CALU, HEBP1, BLVRB,
ME2, CLDN7, ZNHIT6, CD86, ZNHIT2, GAA, DHRS7, HLF, ADAMTS7, ANXA11

Down-regulated or lower (66):
- ABR (ABR activator of RhoGEF and GTPase)
- ACOX1 (acyl-CoA oxidase 1)
- ADCK2 (aarF domain containing kinase 2)
- ADD3 (adducin 3)
- AFF1 (ALF transcription elongation factor 1)
- AGFG2 (ArfGAP with FG repeats 2)
- AGPAT1 (1-acylglycerol-3-phosphate O-acyltransferase 1)
- AGXT (alanine--glyoxylate aminotransferase)
- AKAP17A (A-kinase anchoring protein 17A)
- AMOT (angiomotin)
- AMPD2 (adenosine monophosphate deaminase 2)
- APRT (adenine phosphoribosyltransferase)
- ASAP2 (ArfGAP with SH3 domain, ankyrin repeat and PH domain 2)
- ASAP3 (ArfGAP with SH3 domain, ankyrin repeat and PH domain 3)
- ASS1 (argininosuccinate synthase 1)
- ATP2A3 (ATPase sarcoplasmic/endoplasmic reticulum Ca2+ transporting 3)
- ATP6V0E1 (ATPase H+ transporting V0 subunit e1)
- BNIP3 (BCL2 interacting protein 3)
- BRD3OS (BRD3 opposite strand)
- C6orf62 (chromosome 6 open reading frame 62)
- CCL22 (C-C motif chemokine ligand 22)
- CD7 (CD7 molecule)
- COPZ1 (coat protein complex I subunit zeta 1)
- CRYZ (crystallin zeta)
- CYP2A7P1 (cytochrome P450 family 2 subfamily A member 7 pseudogene 1)
- DDB2 (damage specific DNA binding protein 2)
- DKC1 (dyskerin pseudouridine synthase 1)
- DNASE2 (deoxyribonuclease 2, lysosomal)
- DPT (dermatopontin)
- EHD2 (EH domain containing 2)
- EIF3A (eukaryotic translation initiation factor 3 subunit A)
- ELAVL1 (ELAV like RNA binding protein 1)
- FGF14 (fibroblast growth factor 14)
- GLT8D1 (glycosyltransferase 8 domain containing 1)
- GPD2 (glycerol-3-phosphate dehydrogenase 2)
- GREM1 (gremlin 1, DAN family BMP antagonist)
- GRIN1 (glutamate ionotropic receptor NMDA type subunit 1)
- HBS1L (HBS1 like translational GTPase)
- HELZ (helicase with zinc finger)
- HMMR (hyaluronan mediated motility receptor)
- ICAM3 (intercellular adhesion molecule 3)
- IMPDH1 (inosine monophosphate dehydrogenase 1)
- ISL1 (ISL LIM homeobox 1)
- ITGA2 (integrin subunit alpha 2)
- ITGB4 (integrin subunit beta 4)
- KIF18B (kinesin family member 18B)
- KLK13 (kallikrein related peptidase 13)
- LHX1 (LIM homeobox 1)
- MAPKBP1 (mitogen-activated protein kinase binding protein 1)
- MFNG (MFNG O-fucosylpeptide 3-beta-N-acetylglucosaminyltransferase)
- NFIB (nuclear factor I B)
- NIBAN1 (niban apoptosis regulator 1)
- NPM1 (nucleophosmin 1)
- NPR2 (natriuretic peptide receptor 2)
- NR4A3 (nuclear receptor subfamily 4 group A member 3)
- NRP1 (neuropilin 1)
- PHC1 (polyhomeotic homolog 1)
- PRB1 (proline rich protein BstNI subfamily 1)
- RASA1 (RAS p21 protein activator 1)
- REEP4 (receptor accessory protein 4)
- RGS10 (regulator of G protein signaling 10)
- RMC1 (regulator of MON1-CCZ1)
- RRN3 (RNA polymerase I transcription factor RRN3)
- SMYD3 (SET and MYND domain containing 3)
- WSB1 (WD repeat and SOCS box containing 1)
- ZNF451 (zinc finger protein 451)

Gene set: CPC004 HEPG2 6H-nocodazole-10.0
